Organism: Homo sapiens
Source: Enrichr library RNAseq Automatic GEO Signatures Human
Set type: genes differentially expressed between conditions of a GEO RNA-seq study

Up-regulated or higher (250):
AC009245.3, CXCR5, ASCL1, MTND4P26, IGLON5, BP-2171C21.6, AL365181.1, RP11-347C18.1, PTCHD1, MEST, RP11-468E2.1, FSTL4, RP11-497H16.5, MCTP2, TXNDC2, LRGUK, UGT1A6, NEFL, RPL37A, TAL2, MPIG6B, GOLGA8T, UBE2SP1, ZNF480, EIF2B1,
MAL2, SMYD4, GOLGA6L22, CGN, RP11-347C12.1, CH17-264B6.3, GUSBP3, BARHL2, VAV3, RP1L1, CEACAM22P, MMP2, FOXK1, NUS1P1, ACSM2A, GS1-114I9.3, RP11-577H5.1, SNX18P9, PKIB, PROM1, GOLGA3, NPHP3-ACAD11, SLC14A1, NOP56, AC005363.9,
POU5F1P4, PCDHGA6, TRMT61A, ZNF302, CHML, WDR20, ZNF107, HERC2P8, RP1-228P16.1, BMP3, POLE3, GNL3LP1, AC009133.23, HNRNPA1P71, ADAMTS19, RPL9, ZNF33B, GNRHR2, CLDN1, CTD-2192J16.15, MDM4, PRKG2, CTB-50E14.5, SMG1P2, DGAT2,
NDUFB9, AEN, STXBP5L, TMEM45A, GOT2P3, ARMC10P1, CACNA1I, PTPRE, CALHM2, SPARCL1, DIRAS2, CDCA8, RORB, ATF4, EGR3, COL12A1, SYP, RP5-1009N12.1, TAS2R3, ADAT3, NCAM1, ST8SIA1, EEF1A1P9, FOXD4L5, ABCF1,
URGCP-MRPS24, TENM2, AK5, SAMD12, BTBD19, LL0XNC01-116E7.1, ATP8A2, RP11-1023L17.2, HNRNPA3P6, BMAL1, CYP2D6, MIPOL1, C2orf15, CD101, MYH3, DENND6A, FAM110C, RERG, RSPH9, EEF1A1P6, CBX6, RGS7, RP11-326A19.5, PCDHAC1, DIRC3,
DNAJC19P9, CCR10, PITHD1, GLYATL2, C17orf107, NOL9, ISCA1P1, KRT10, SLIT1, CLMP, RP11-1212A22.1, KPTN, ADAMTSL3, JAKMIP2, BMP2, EDIL3, RP11-80H18.3, PDGFD, RHBDD3, SLC27A6, MYLK2, PDE1C, VSIG1, RP11-34P13.16, GTF2H2C,
HLA-DQB1, RP11-192H23.4, ST18, HNRNPA1P10, PRKG1, HGH1, LMO4, RP11-177B4.1, CTD-2583A14.10, BCKDHA, NPM1P39, AC006011.4, PCDHGA4, PPP1R10, C1orf122, THBS1, DLK1, ASTN2, EI24, RPRML, CRYM, RP11-12J10.3, DTNA, HSP90AA1, HERC2P5,
DENR, ZNF232, AC255361.1, WFDC11, ZNF514, HOXD13, EBF2, DHRS2, GTF2IRD2, PDE4D, RPL35, LPAR1, UBE2E3, RP11-673C5.1, AC007163.1, ITGB3, LSAMP, SPDYE2B, AC104843.3, ISG20, FAM78B, GABRB2, ZSCAN18, NOS1, C20orf204,
CHST9, RNF144B, RPL38, PCDHGC3, ASTN1, NALCN, ATP10D, KIAA0825, CLVS2, ZNF354A, KIRREL3, AC007256.5, TMC1, ANKRD20A1, CEMP1, IZUMO4, HLA-F, IFT46, P3H2, HSP90AA6P, RP11-667F9.1, EIF1, SEMA3C, DKK2, ZNF181,
DMPK, NDST3, CSTF2T, H1-2, AC109486.1, LRG1, ALKBH1, RPS19BP1, CSKMT, SCN3B, AC090498.1, MLLT1, LOC102724560, RP11-566K19.5, SYNPO2, HNRNPA1P36, EIF2S2P4, RYR1, RP11-1212A22.4, RP11-309L24.4, EEF1A1P19, ENPP2, ADRA2B, NUTM2B, GNRHR2P1

Down-regulated or lower (250):
B2M, SLC25A45, ANXA2, ZNF849P, CH507-9B2.4, PAK6, SCRN2, NTN1, SLC2A13, GSTZ1, GGT1, ZNF492, ARPC4-TTLL3, RP11-343C2.9, NTNG2, DOC2B, BHLHE40, SUSD5, NOXA1, GATD3, ARHGEF3, HMGN4, ANKZF1, SLC9A9, SPARC,
ESX1, ARPIN-AP3S2, IDH2, SHROOM3, ZNF862, ALDH1A2, CHRFAM7A, MT-CO2, BTBD8, OTUD1, ZNF35, CAT, IL20RA, ELFN2, P4HTM, CSRP1, SEZ6L2, TGFBR2, GADL1, CPT1A, ZNF730, LPAR6, OAS1, ERO1B, RASA3,
MATK, CDHR1, MYO5B, FXYD6, PREX1, ZNF726, RUNX1, MXRA7, GPM6B, ZNF681, ANKRD33B, ZEB1, CADM2, ST3GAL1, KREMEN1, SNTB2, CUX2, ALAS1, LMOD1, RTN4RL1, RP11-728K20.1, LDHBP2, PLGLB2, ABHD14B, ZMYND11,
ELOVL6, FMC1-LUC7L2, WEE2, CYP1B1, BMPR2, BST2, HIBADH, RP11-552F3.12, ACSF2, THY1, GNAL, LACTB, PRPF18, OSBPL10, ITGB5, CH17-264B6.4, DIPK1A, TTLL3, SPSB4, SLC1A1, SLC7A3, ASMTL, FAM78A, PARD6G, TIMP1,
RFLNA, LPCAT4, KIF13A, CRTAP, RP11-49K24.6, KCNE3, CASP4, CYYR1, PNPLA6, GPD2, LRRN2, PDGFA, RP5-972B16.2, ITM2C, ATF7IP2, FAH, GRAMD1B, LGALS1, HMGN5, COLQ, VWC2, ESRRB, EMP3, AKT3, CCSAP,
CHST15, ARL5B, AGL, SP5, BTG2, ZNF429, PRXL2A, NTRK3, PPM1E, RP11-146B14.1, CATSPERZ, CCND2, SCP2, SHANK3, EEIG2, TWF2, RAB18, INPP5J, A4GALT, RP4-734P14.4, BORCS8-MEF2B, HACL1, RIMBP2, SLC26A6, ACBD7,
COL18A1, EPM2AIP1, ARAP1, UBE2Q2P16, PYROXD2, ITGB1, TAGLN2, RFX5, SCHIP1, WWC3, COL26A1, TMED7-TICAM2, LAMP2, MMP15, SERPINB9, NIPAL4, ARHGAP44, IFITM1, RTL8A, MSANTD3-TMEFF1, PGM1, RP11-206L10.8, MTND4P10, DOCK4, C1R,
SHISAL1, HSD17B12, RP11-618P17.4, TFEB, HRK, BANK1, NHS, CTC-435M10.3, ST8SIA2, CASP8, ELFN1, SLC8B1, CREBZF, TRANK1, KIAA1217, BAP1, ABHD14A-ACY1, LAMA2, PSMB8, ALKAL2, CUEDC2, KISS1R, ATP1B1, KIAA1549L, PI4K2B,
HCK, CASTOR1, VASH1, BMI1, SUSD3, TIMP3, SHISA5, ITGA9, UGCG, BEGAIN, MYRIP, ASPHD1, SIPA1L3, SCN5A, NWD1, AL135787.1, ABI1, SPTSSA, PLAGL1, ISY1-RAB43, ALPL, GTF2IP1, DNAJC25-GNG10, COTL1, NLRC5,
SLC44A2, STON1, SIAE, CARMIL2, IFI30, SEMA3F, IRAK3, RBM24, B3GNT2, DTX1, AKR1C3, SEPTIN6, ATP2A3, PRLR, PITX2, COMMD3, SLC16A3, RIN3, RAD18, BST1, FUCA2, AC255093.1, SESTD1, ANGPT1, BAMBI

Gene set: Bap1 Opposing Prc1-Mediated Ubiquitylation GSE110143 1
Study: GSE110143
